Organism: Homo sapiens
Source: Enrichr library Sciplex Drug Perturbation Signatures 2025
Set type: genes differentially expressed after treatment with a drug or compound
Resource: https://jaspar.elixir.no/

Up-regulated or higher (499):
MAPK1, ESR1, IRS1, THRB, DCAF7, PERP, BCAM, DNAJC13, CCNY, CAMSAP2, TENT2, SLC6A4, PPIG, TPR, ZC3HAV1, NOS1AP, PFKFB3, MLLT10, LETMD1, JMJD1C, PARP4, LIMS1, NELFCD, EEF2, FBXL17,
SHLD2, RPL6, SSH2, RPL28, RPL37A, GREB1, FCHSD2, NBPF10, LARP1, DIAPH1, AGR2, RBPMS, CNKSR3, RPL21, NUP62, CSDE1, MKRN1, FKBP8, ATP6V1G1, GRINA, RAB14, SZRD1, KRT81, VPS45, NFIB,
BCLAF1, PGR, TMEM87B, TMEM164, RXRA, ADAMTS19, TMEM150C, RBM39, DTNB, HP1BP3, PRRC2C, TAOK1, PDE8A, PROC, ATAD2B, HERC4, KLHL36, SVIL, LRMDA, BRI3BP, MKI67, RPS18, SKAP2, CREBBP, SETD2,
TTC3, RBM47, BIRC6, RPS13, LRP10, TANC1, GNB1, SOX4, UBE2R2, PTPN3, TUG1, EP300, TAF3, TEX14, BCAP31, IFI6, HDAC1, ARHGAP21, RSF1, DIDO1, SLC19A1, MEF2A, GDI2, ZRANB3, MED13,
RERE, SLC38A1, DNPEP, SCAF11, RBM15, SF3B1, ADAM10, EID1, ERBB4, MYO9A, CCSER2, SET, SCFD1, NOTCH3, PABPC1, ABHD2, PPM1G, INPP4B, SEL1L, UGCG, SERPINA2, POLR1B, TNRC6C, RAB22A, FTSJ3,
FAM120A, SPTBN1, PRSS23, RSL24D1, STYXL1, MAVS, SNX29, RAB1B, PRPF3, NUP214, CELSR1, NIPBL, NBEA, HIPK3, POM121, SLC9A7, ARPP19, GNAI2, TRA2A, NUP160, SECISBP2, RNFT1, POTEF, HS3ST3A1, TFDP2,
FANCC, RBM25, UBE3D, LDHA, TMEM64, INIP, CACUL1, FYCO1, XIAP, WDR59, COL18A1, CNOT1, RB1CC1, SUPT3H, CD24, FUBP1, SERBP1, RUBCN, POLR1D, MTIF2, SEPTIN11, TBC1D5, KCNK6, RPS17, PATJ,
PAPOLA, GDE1, SEC63, POLR1A, NRIP1, AKAP9, LCOR, METTL2A, VGLL4, ZMYND8, RBBP6, CNBP, PHC3, FBXW11, RAB10, PPP3CA, WDR89, BAZ2B, RET, THBS1, PRDM2, GSTCD, PPM1E, ARL6IP1, PRKDC,
TPBG, SAPCD2, TFF3, VTA1, IMMT, SLC25A24, PLOD2, TACC1, CTNND2, AEBP2, TPD52, MTMR3, CTCF, PRIM2, JAK1, SLC7A2, MED12L, CDC42BPB, SPINT2, MAPKAP1, CAMKMT, METRN, AP1B1, KPNA2, HLA-E,
ARMC8, GALNT11, EPHA6, TMEM178B, KHDRBS1, PTPRE, TPT1, GNGT1, ZMYM4, SYNE2, CANT1, PLIN3, WWP1, NHP2, UBE2I, PTPRF, YEATS2, MAP4, FBXO22, MLEC, KDM2A, ST8SIA4, AK3, DSCAM, YWHAB,
TPX2, DOP1B, KIF14, CBX5, DKC1, TMEM192, ARHGEF3, NELFA, PCBP2, LEO1, TFF1, PIGU, DGKH, CEMIP2, NSD1, RPL23A, POGZ, SF3A1, PACS1, PRR12, AKAP11, NPLOC4, ZYG11B, CELSR2, ZKSCAN1,
PUDP, MIB1, TMEM131, CEP15, CBFA2T3, GLG1, MZT2A, MYDGF, ZNF292, GABPB1, MPP2, NUSAP1, ASCC1, IGFBP5, KANSL1, SPNS1, NUDT3, RPL29, SPIDR, PDS5A, IGFBP4, EIF4B, EFCAB14, ELP2, TMOD3,
TRPM7, PRRC2A, TMEM65, UGDH, BRD2, PGCKA1, GABPB2, MRTFB, DMXL1, MYBL2, ZNF48, FAM193A, NECAB1, SIL1, NFE2L2, CMSS1, UBE2K, RPS8, SECISBP2L, MGAT4A, STXBP5, NBAS, TANK, ANLN, STT3B,
VPS72, CUX1, SEMA3F, RPRD1B, AP1M2, MDM4, PTPRS, CNOT10, PSD3, NSMCE2, SLMAP, CBX1, PTBP2, ARIH2, RPL18, CHD4, FAM174B, CST3, CHD9, SLC7A1, TINCR, PRR11, ATP2B1, MEIS1, NSD2,
RPLP0, DSPP, RPS6, OAZ1, RAB6A, HNRNPAB, GSE1, CCNK, UBE4B, COX8A, ARPC4-TTLL3, UBQLN1, PFN1, PTTG1IP, MON2, ASPM, METTL8, ATP6AP1, ANP32B, PIK3R1, SETD1B, AVL9, APPL1, SYNGAP1, TMSB10,
CAPZA1, ZBTB41, RAD51C, ATP1A4, WSB1, GTF2IRD1, DENND4A, LRRC58, DLG5, SPECC1, FOXP1, SEMA3C, PCLO, ABHD3, ATP6V1C1, TFRC, PIP5K1A, FARSA, NDUFB11, HECTD1, INSR, PTER, HNRNPD, YTHDC1, RASGRP1,
UBE3A, TGOLN2, NCKAP5, PRKCE, COPG2, ERI3, IRX2, CENPN, ERBB3, NEK7, NPM1, CS, RDX, SRRM2, DSTYK, PUM1, APBB2, KMT5B, OGA, COP1, USP8, VPS53, ZFC3H1, GAPDH, CPA6,
NKTR, SKIC3, KTN1, YBX3, SCAI, RSRC2, HELZ, IMPDH2, CACNG4, BBX, L2HGDH, TMEM117, LCLAT1, HSP90AB1, GOLGA4, NT5C2, UBR5, SPAST, JPT1, ATP5MC1, TACC3, BPTF, UTP20, NUFIP2, RNF115,
USF3, SASH1, PUM3, TOB1, GK5, PARD3, YME1L1, DCDC2, PTPN12, PTBP1, ADIPOR2, ESYT2, HMGN1, ITSN1, CSE1L, ZNRF1, EMP2, ARB2A, GNAS, GAN, KATNIP, RERG, MRPS18B, SCUBE2, TOP2A,
FOXO3, GANAB, DNMT1, HSPD1, OSBPL9, TET2, UBE2H, OSBPL10, TNRC6A, CNOT4, RAB31, RPL15, RHOA, RPS20, PHLPP2, BTAF1, HUWE1, WWC1, MREG, PTBP3, USP42, SLC30A5, PTPRG, TPI1

Down-regulated or lower (499):
ABCA12, ABCF1, ABI2, ACTN4, ACTR2, ACYP2, ADCY1, ADGRV1, AFF1, AGAP1, AGR3, AK8, AKAP1, ALCAM, ALDH1A1, ALG8, ANAPC1, ANKRD11, ANKRD26, ANKS1B, ANXA4, APOLD1, ARF4, ARFGEF1, ARHGAP35,
ARHGEF28, ARID5B, ARMC9, ATAD2, ATOSA, ATP13A1, ATP2A2, ATP2A3, ATP8B2, ATXN1, ATXN2, BAIAP2L1, BAZ1A, BCAS1, BCAS3, BCAS4, BRD4, BSG, BTBD7, CA8, CABIN1, CACNA1D, CADPS2, CALCR, CAMK1D,
CANX, CASK, CASZ1, CBL, CCAR1, CCDC18, CCDC6, CD151, CD9, CDC42SE2, CDC73, CENATAC, CENPP, CEP95, CERS6, CGGBP1, CHCHD3, CHD1, CHD6, CHD7, CLIC4, CLTC, CMTR1, COPB1, COPE,
COQ10B, CORO1B, COX4I1, COX6C, CREM, CSRP1, CTBP2, CTSB, CTSD, CUEDC1, CUL5, CYB5B, CYBA, DARS1, DDX42, DDX6, DEGS2, DEK, DENR, DEPTOR, DGKZ, DHX8, DIPK2A, DLG1, DLGAP3,
DNAAF9, DNAJB14, DNAJC1, DNASE2, DOCK4, DPM1, DRC8, DST, DSTN, ECHDC1, EEF1A2, EFNA5, EHMT1, EIF3A, ELF2, ELOF1, ENO1, ENSA, EPB41L2, EPHA4, EPHB4, EPS15, ERGIC3, EVPL, EXOC1,
FAM120B, FAT1, FLOT1, FNBP4, FOSB, FRAS1, FRMD5, FTO, FUS, FUT8, FXYD3, GALNT6, GATAD2A, GATAD2B, GFRA1, GGA2, GLE1, GLYR1, GNAQ, GPC6, GPD1L, GPR107, GPR137, GPR158, GPRC5A,
GTF2I, GTF3C1, H2BC5, H4C3, HACD2, HDAC8, HEATR5B, HECW2, HELZ2, HERPUD2, HIVEP3, HMBOX1, HNRNPC, HNRNPK, HS2ST1, HS6ST3, HSP90AA1, HSPB1, ICE1, IDI1, IER3, ISG15, ITGAV, ITGB4, ITPRID2,
JUP, KAT2B, KAT6A, KCNMA1, KDM3B, KDM5B, KIAA1671, KIF2A, KMT2A, KPNB1, KRCC1, KRT18, KRT8, KRT80, KYAT3, LAMA5, LARGE1, LGALS3, LGALS3BP, LIMK2, LITAF, LLGL2, LMAN2, LOXL2, LPIN1,
LPP, LRBA, LURAP1L, LYPD6B, MACF1, MACROD1, MACROH2A1, MAGED2, MAGI3, MALRD1, MAPK8, MAPK8IP3, MARCHF6, MAU2, MAX, MDM2, MED4, MEGF9, MEIS2, MGP, MIDEAS, MIER1, MINK1, MLXIP, MMS19,
MMS22L, MORF4L2, MPZ, MRFAP1, MSI2, MTCH2, MYADM, MYH9, MYO16, MYO1B, MYO1E, MYO6, N4BP2, NAALADL2, NBEAL1, NCAPG2, NCEH1, NCOA6, NCOR2, NFATC2, NFX1, NHSL1, NINL, NIPAL2, NMD3,
NMT1, NPEPPS, NPTN, NR2C2, NR2F2, NR4A1, NR6A1, NUCKS1, NUDT19, NUP205, OGDH, OSGIN2, P4HA1, PACSIN2, PAFAH1B1, PAN3, PARD3B, PARD6B, PARP14, PARP6, PAXIP1, PBX1, PCDH7, PCMT1, PCNT,
PCNX4, PEDS1, PEX14, PFKL, PHB1, PHIP, PIAS1, PICALM, PIP4K2A, PKM, PLCB1, PLCXD3, PLEKHA5, PLEKHF2, PLXDC2, PLXNA4, PMEPA1, PNISR, POLR2A, PPIB, PPM1D, PPP1R12A, PPP1R13L, PPP2R2A, PPP2R5E,
PRAG1, PRKCA, PRKCH, PRPF6, PRRC2B, PSMC5, PTK2, PTP4A2, PTPN11, PTPRK, PXDN, PYGB, QPRT, R3HDM2, RAB11FIP1, RABEP2, RABL6, RACK1, RAD51B, RALGPS1, RANBP17, RAPGEF1, RASSF8, RB1, RCOR1,
RGS12, RGS3, RHEB, RHOBTB3, RIC8B, RIOK3, RIPOR3, RNASE12, RNF121, RNF213, RPL30, RPL31, RPL34, RPL35, RPL7A, RPN1, RPS15A, RPS5, RPS6KB1, RPS7, RSRC1, RTN3, RTN4, RUFY2, RUNX1,
S100A10, SAP30BP, SCAF8, SCD, SDC4, SDCCAG8, SDK1, SEC11A, SEC31A, SELENOI, SENP5, SERINC5, SETDB1, SFI1, SFMBT2, SGCG, SH3BGRL, SHTN1, SIPA1L1, SIPA1L3, SLC24A3, SLC35F5, SLC38A2, SLC39A11, SLC39A6,
SLC3A2, SLC4A10, SLC4A7, SLC9A1, SLC9A2, SLCO3A1, SLF2, SMIM14, SMIM44, SMURF1, SND1, SNX24, SNX27, SPG7, SPTBN2, SPTSSB, SQLE, SRGAP1, SRRM1, SSBP2, SSR2, ST8SIA6, STARD10, STAT2, STAT6,
STC1, STK10, SUCLG2, SUCO, SULF2, SUPT20H, SYTL2, TANC2, TASOR2, TBC1D9, TBL1XR1, TBX2, TCF20, TCF25, TENM3, THSD4, TIMELESS, TIMP3, TLK2, TM9SF3, TMED8, TMEM59, TMEM63A, TMSB4X, TMX1,
TNPO2, TNRC18, TNRC6B, TOM1L2, TOP2B, TP53, TPD52L2, TPM1, TPM4, TRIM33, TRIO, TRIP11, TRMT2B, TSR1, TTC1, TTC17, TTC6, TUBB, TUBD1, TUFM, TULP4, UBAP2, UBB, UBE2D2, UBE2G1,
UBE2M, UBL3, UBN1, UBTF, UGGT1, UIMC1, UNC45A, UNK, UPF2, USP34, USP7, UST, VASP, VAV3, VCL, VMP1, VOPP1, VPS28, VPS8, VTI1A, VWA8, WBP1L, WDHD1, WDR26, WDR4,
WEE1, WIPF1, WIPF2, WWOX, XPO5, XRCC5, XRCC6, YJU2B, YWHAE, YWHAG, ZCCHC7, ZER1, ZFR, ZFX, ZHX2, ZNF106, ZNF33A, ZNF609, ZNF638, ZNF791, ZNF804B, ZNF875, ZSWIM6, ZZZ3

Gene set: MCF7 MEPREDNISONE 10NM 24H
